Gene list: CPC014 A549 6H-stock1n-27488-10.0
Species: Homo sapiens
Database: Enrichr library LINCS L1000 Chem Pert
Set type: genes differentially expressed after treatment with a drug or compound
Resource: https://clue.io/

Up-regulated or higher (66):
ABI2, ADAM28, ADGRE5, AGL, AK2, ALG12, AMDHD2, APEH, APMAP, ATF4, AURKB, B9D2, BCKDK, BCL10, BHLHE40, BIRC2, C1QB, CA14, CACNG5, CARMIL1, CCDC22, CD44, CLDN14, CNOT6, CRIPT,
DAZAP2, DDB1, DDX23, DKFZP434A062, DNAJC6, EAF2, EHMT1, ELAVL1, EPHA3, GABRA6, GCLC, GLP2R, GPR22, GRM5, GTF2H3, HEMK1, HSD17B11, IFNGR1, IL13RA1, IPO7, ITGB3, KCNH6, KIF1C, KIF2C, LAP3,
LMO4, LOC145678, MCM3, NOS3, NPAS1, NR2F6, NRF1, PMPCA, PNLIPRP2, PRAMEF11, PROS1, PTK2B, RARB, ST3GAL6, TLCD3A, TRIM13

Down-regulated or lower (58):
ABCE1, ADAM10, AKR1C3, ANAPC5, AOX1, ASS1, ATP5F1E, ATP6V1D, AURKA, CD84, CORO1A, CREBBP, DAG1, EED, ERC2, GRID2, IFNA2, KCNK7, LHCGR, NUS1P3, OR7C1, OXCT1, PIN1, PLP1, PLS3,
PLSCR2, PLXDC1, PLXNA1, PODXL, POLR3F, RECK, RFPL2, RFX1, RIMS2, RNASEH2A, RPL18, RPL31, SERPINB13, SIKE1, SLC22A1, SLC29A1, SLC38A6, SLC38A7, SNAPC3, SOD2, SPN, SPPL2B, SQLE, SRC, SRGN,
SRPK3, SSTR3, STAT5B, TMCO1, TMEM267, XBP1, ZNF821, ZNF83
